maprotiline-3236
Homo sapiens, Harmonizome dataset CMAP Signatures of Differentially Expressed Genes for Small Molecules

Set type: small molecule perturbation
Association: gene-small molecule associations by differential expression of gene following small molecule perturbation
Measurement: gene expression by microarray

Increased expression (99):
- ACAA2 (acetyl-CoA acyltransferase 2)
- ADAM22 (ADAM metallopeptidase domain 22)
- ADH1A (alcohol dehydrogenase 1A (class I), alpha polypeptide)
- AGMAT (agmatinase (putative))
- AHNAK2 (AHNAK nucleoprotein 2)
- AIF1 (allograft inflammatory factor 1)
- ALDH6A1 (aldehyde dehydrogenase 6 family member A1)
- ARHGEF4 (Rho guanine nucleotide exchange factor 4)
- ATP1A3 (ATPase Na+/K+ transporting subunit alpha 3)
- ATP8B2 (ATPase phospholipid transporting 8B2)
- CA4 (carbonic anhydrase 4)
- CCPG1 (cell cycle progression 1)
- CDHR2 (cadherin related family member 2)
- CDK13 (cyclin dependent kinase 13)
- CDKN2D (cyclin dependent kinase inhibitor 2D)
- CEL (carboxyl ester lipase)
- CRHR2 (corticotropin releasing hormone receptor 2)
- CTSF (cathepsin F)
- DCBLD2 (discoidin, CUB and LCCL domain containing 2)
- DDIT4 (DNA damage inducible transcript 4)
- DENND5B (DENN domain containing 5B)
- DNM3 (dynamin 3)
- DRC9 (dynein regulatory complex subunit 9)
- DST (dystonin)
- DUSP4 (dual specificity phosphatase 4)
- EDNRA (endothelin receptor type A)
- EFNB3 (ephrin B3)
- F13A1 (coagulation factor XIII A chain)
- FBXW4P1 (F-box and WD repeat domain containing 4 pseudogene 1)
- FGFR1 (fibroblast growth factor receptor 1)
- FUT6 (fucosyltransferase 6)
- GPRIN2 (G protein regulated inducer of neurite outgrowth 2)
- GREB1L (GREB1 like retinoic acid receptor coactivator)
- GSK3A (glycogen synthase kinase 3 alpha)
- HBS1L (HBS1 like translational GTPase)
- HCAR3 (hydroxycarboxylic acid receptor 3)
- HMGCS1 (3-hydroxy-3-methylglutaryl-CoA synthase 1)
- HOXA4 (homeobox A4)
- IGHG1 (immunoglobulin heavy constant gamma 1 (G1m marker))
- INSIG1 (insulin induced gene 1)
- LDLR (low density lipoprotein receptor)
- LLPH (LLP homolog, long-term synaptic facilitation factor)
- LPIN1 (lipin 1)
- LRCH4 (leucine rich repeats and calponin homology domain containing 4)
- LSS (lanosterol synthase)
- LTBP2 (latent transforming growth factor beta binding protein 2)
- MAN2A2 (mannosidase alpha class 2A member 2)
- MTAP (methylthioadenosine phosphorylase)
- MTSS1 (MTSS I-BAR domain containing 1)
- NDRG2 (NDRG family member 2)
- NEU3 (neuraminidase 3)
- NOD1 (nucleotide binding oligomerization domain containing 1)
- NPR1 (natriuretic peptide receptor 1)
- NR2E3 (nuclear receptor subfamily 2 group E member 3)
- NXPE3 (neurexophilin and PC-esterase domain family member 3)
- OTULINL (OTU deubiquitinase with linear linkage specificity like)
- PBX2 (PBX homeobox 2)
- PBXIP1 (PBX homeobox interacting protein 1)
- PCBP3 (poly(rC) binding protein 3)
- PCOTH (prostate and testis expressed opposite C1QTNF9B and MIPEP)
- PDK2 (pyruvate dehydrogenase kinase 2)
- PLA2G3 (phospholipase A2 group III)
- POU5F1B (POU class 5 homeobox 1B)
- PSD3 (pleckstrin and Sec7 domain containing 3)
- PTGDS (prostaglandin D2 synthase)
- RBFA (ribosome binding factor A)
- RBFOX1 (RNA binding fox-1 homolog 1)
- RHBG (Rh family B glycoprotein)
- RIMS3 (regulating synaptic membrane exocytosis 3)
- RS1 (retinoschisin 1)
- RUNX1 (RUNX family transcription factor 1)
- SCUBE3 (signal peptide, CUB domain and EGF like domain containing 3)
- SHANK2 (SH3 and multiple ankyrin repeat domains 2)
- SHOX2 (SHOX homeobox 2)
- SIPA1L3 (signal induced proliferation associated 1 like 3)
- SIRT5 (sirtuin 5)
- SLC10A1 (solute carrier family 10 member 1)
- SLCO4C1 (solute carrier organic anion transporter family member 4C1)
- SMIM14 (small integral membrane protein 14)
- SOX9 (SRY-box transcription factor 9)
- SPARCL1 (SPARC like 1)
- SQLE (squalene epoxidase)
- SRF (serum response factor)
- ST3GAL4 (ST3 beta-galactoside alpha-2,3-sialyltransferase 4)
- STIM1 (stromal interaction molecule 1)
- TAGLN3 (transgelin 3)
- TBC1D2 (TBC1 domain family member 2)
- TEX14 (testis expressed 14, intercellular bridge forming factor)
- TGFB2 (transforming growth factor beta 2)
- TGFBR1 (transforming growth factor beta receptor 1)
- TGM2 (transglutaminase 2)
- TLK1 (tousled like kinase 1)
- TM4SF1 (transmembrane 4 L six family member 1)
- TM6SF2 (transmembrane 6 superfamily member 2)
- TNFSF10 (TNF superfamily member 10)
- TPM2 (tropomyosin 2)
- TRPM8 (transient receptor potential cation channel subfamily M member 8)
- VWA5A (von Willebrand factor A domain containing 5A)
- ZXDB (zinc finger X-linked duplicated B)

Decreased expression (99):
- PYCR3 (pyrroline-5-carboxylate reductase 3)
- BMP4 (bone morphogenetic protein 4)
- H2BC4 (H2B clustered histone 4)
- CEMIP (cell migration inducing hyaluronidase 1)
- EXO5 (exonuclease 5)
- AIPL1 (AIP like 1 HSP90 co-chaperone)
- MSI1 (musashi RNA binding protein 1)
- NLRX1 (NLR family member X1)
- CBLIF (cobalamin binding intrinsic factor)
- SCG2 (secretogranin II)
- KBTBD11 (kelch repeat and BTB domain containing 11)
- HAMP (hepcidin antimicrobial peptide)
- IQSEC2 (IQ motif and Sec7 domain ArfGEF 2)
- ZIC3 (Zic family zinc finger 3)
- ARHGAP10 (Rho GTPase activating protein 10)
- PDE12 (phosphodiesterase 12)
- CD3D (CD3 delta subunit of T-cell receptor complex)
- ZNF16 (zinc finger protein 16)
- CRYGC (crystallin gamma C)
- LYZ (lysozyme)
- ULBP2 (UL16 binding protein 2)
- ZNF34 (zinc finger protein 34)
- LIN7B (lin-7 cell polarity scaffold B)
- RIN2 (Ras and Rab interactor 2)
- MUL1 (mitochondrial E3 ubiquitin protein ligase 1)
- GPATCH2L (G-patch domain containing 2 like)
- APLP1 (amyloid beta precursor like protein 1)
- KCNQ3 (potassium voltage-gated channel subfamily Q member 3)
- SAMD9 (sterile alpha motif domain containing 9)
- TIMM50 (translocase of inner mitochondrial membrane 50)
- OLFML3 (olfactomedin like 3)
- CYP4F11 (cytochrome P450 family 4 subfamily F member 11)
- ASPHD1 (aspartate beta-hydroxylase domain containing 1)
- SGK1 (serum/glucocorticoid regulated kinase 1)
- B3GNT3 (UDP-GlcNAc:betaGal beta-1,3-N-acetylglucosaminyltransferase 3)
- FARP2 (FERM, ARH/RhoGEF and pleckstrin domain protein 2)
- CDON (cell adhesion associated, oncogene regulated)
- PDE6C (phosphodiesterase 6C)
- CFAP69 (cilia and flagella associated protein 69)
- TAF15 (TATA-box binding protein associated factor 15)
- CRYBB2P1 (crystallin beta B2 pseudogene 1)
- COX6A2 (cytochrome c oxidase subunit 6A2)
- DYSF (dysferlin)
- TUT1 (terminal uridylyl transferase 1, U6 snRNA-specific)
- IL15RA (interleukin 15 receptor subunit alpha)
- KCNA6 (potassium voltage-gated channel subfamily A member 6)
- NLGN1 (neuroligin 1)
- DEAF1 (DEAF1 transcription factor)
- TCTN1 (tectonic family member 1)
- UBTD1 (ubiquitin domain containing 1)
- KLHL26 (kelch like family member 26)
- CORO7 (coronin 7)
- CYP17A1 (cytochrome P450 family 17 subfamily A member 1)
- FKBP10 (FKBP prolyl isomerase 10)
- FURIN (furin, paired basic amino acid cleaving enzyme)
- NUDT18 (nudix hydrolase 18)
- C1orf159 (chromosome 1 open reading frame 159)
- SAYSD1 (SAYSVFN motif domain containing 1)
- CD74 (CD74 molecule)
- DPYS (dihydropyrimidinase)
- LOC390998
- TWF2 (twinfilin actin binding protein 2)
- ALOX15 (arachidonate 15-lipoxygenase)
- C22orf46P (chromosome 22 open reading frame 46, pseudogene)
- CUEDC1 (CUE domain containing 1)
- CSF1R (colony stimulating factor 1 receptor)
- C6orf47 (chromosome 6 open reading frame 47)
- IRF2BP1 (interferon regulatory factor 2 binding protein 1)
- PODNL1 (podocan like 1)
- DOK2 (docking protein 2)
- RAC3 (Rac family small GTPase 3)
- PCDHGB5 (protocadherin gamma subfamily B, 5)
- TMEM120B (transmembrane protein 120B)
- SLC26A2 (solute carrier family 26 member 2)
- RAD54L2 (RAD54 like 2)
- FBXO31 (F-box protein 31)
- CDK5 (cyclin dependent kinase 5)
- H2AC16 (H2A clustered histone 16)
- C8ORF60
- CSTA (cystatin A)
- PC (pyruvate carboxylase)
- TUBA3C (tubulin alpha 3c)
- FGF6 (fibroblast growth factor 6)
- TRIM25 (tripartite motif containing 25)
- ANKRD2 (ankyrin repeat domain 2)
- CD82 (CD82 molecule)
- DAGLA (diacylglycerol lipase alpha)
- IL4R (interleukin 4 receptor)
- ZNF205 (zinc finger protein 205)
- STAB2 (stabilin 2)
- RAPSN (receptor associated protein of the synapse)
- CGA (glycoprotein hormones, alpha polypeptide)
- FAAH (fatty acid amide hydrolase)
- LDHB (lactate dehydrogenase B)
- LRP3 (LDL receptor related protein 3)
- GNB1L (G protein subunit beta 1 like)
- FOSL1 (FOS like 1, AP-1 transcription factor subunit)
- ITGA3 (integrin subunit alpha 3)
- CDC42EP1 (CDC42 effector protein 1)
